Compound: 5286656
Species: Homo sapiens
Database: DSigDB
Evidence: expression signature from Connectivity Map microarrays

Up in MCF7 cells (3):
ALDH1A3, CYP1A1, CYP1B1
